Organism: Homo sapiens
Source: Harmonizome dataset LINCS L1000 CMAP Chemical Perturbation Consensus Signatures
Set type: small molecule perturbation
Association: gene-small molecule associations by differential expression of gene following small molecule perturbation
Measurement: gene expression by L1000 assay

Increased expression (3):
- RNF167 (ring finger protein 167)
- ZNF133 (zinc finger protein 133)
- PARP2 (poly(ADP-ribose) polymerase 2)

Decreased expression (5):
- CDK4 (cyclin dependent kinase 4)
- LUZP4 (leucine zipper protein 4)
- TES (testin LIM domain protein)
- CTDSP2 (CTD small phosphatase 2)
- DGCR11 (DiGeorge syndrome critical region gene 11)

Gene list: SA-1919248
